Adagrasib_A-427
Homo sapiens, Harmonizome dataset Tahoe Therapeutics Tahoe 100M Perturbation Atlas

Adagrasib perturbation in A-427 cell line (Tahoe Therapeutics)

Set type: drug perturbation
Association: gene-drug perturbation associations by differential expression of gene following drug perturbation
Measurement: gene expression by RNA-seq

Increased expression (100):
- HSP90AB1 (heat shock protein 90 alpha family class B member 1)
- ANXA1 (annexin A1)
- MKI67 (marker of proliferation Ki-67)
- RRM2 (ribonucleotide reductase regulatory subunit M2)
- AREG (amphiregulin)
- SERPINB2 (serpin family B member 2)
- DST (dystonin)
- PTMA (prothymosin alpha)
- NPM1 (nucleophosmin 1)
- TPI1 (triosephosphate isomerase 1)
- RPS12 (ribosomal protein S12)
- HDGF (heparin binding growth factor)
- HSPA8 (heat shock protein family A (Hsp70) member 8)
- RPS3 (ribosomal protein S3)
- MYL6 (myosin light chain 6)
- LDHA (lactate dehydrogenase A)
- CALM2 (calmodulin 2)
- NAP1L1 (nucleosome assembly protein 1 like 1)
- DNAJC5 (DnaJ heat shock protein family (Hsp40) member C5)
- RPL3 (ribosomal protein L3)
- TOP2A (DNA topoisomerase II alpha)
- PGK1 (phosphoglycerate kinase 1)
- SET (SET nuclear proto-oncogene)
- TPT1 (tumor protein, translationally-controlled 1)
- RPL37 (ribosomal protein L37)
- TPM3 (tropomyosin 3)
- GJA1 (gap junction protein alpha 1)
- AKAP12 (A-kinase anchoring protein 12)
- RPL4 (ribosomal protein L4)
- PDGFC (platelet derived growth factor C)
- CKAP5 (cytoskeleton associated protein 5)
- NACA (nascent polypeptide associated complex subunit alpha)
- SPATS2 (spermatogenesis associated serine rich 2)
- EIF3A (eukaryotic translation initiation factor 3 subunit A)
- CRIM1 (cysteine rich transmembrane BMP regulator 1)
- HNRNPR (heterogeneous nuclear ribonucleoprotein R)
- RPL26 (ribosomal protein L26)
- GPX4 (glutathione peroxidase 4)
- BNIP3L (BCL2 interacting protein 3 like)
- RPL13A (ribosomal protein L13a)
- AHNAK (AHNAK nucleoprotein)
- SRRM2 (serine/arginine repetitive matrix 2)
- MTAP (methylthioadenosine phosphorylase)
- CSNK1A1 (casein kinase 1 alpha 1)
- YBX3 (Y-box binding protein 3)
- HNRNPU (heterogeneous nuclear ribonucleoprotein U)
- CENPF (centromere protein F)
- HSP90B1 (heat shock protein 90 beta family member 1)
- HNRNPA2B1 (heterogeneous nuclear ribonucleoprotein A2/B1)
- KIF5B (kinesin family member 5B)
- MACF1 (microtubule actin crosslinking factor 1)
- PNN (pinin, desmosome associated protein)
- NFE2L1 (NFE2 like bZIP transcription factor 1)
- TFPI (tissue factor pathway inhibitor)
- CALR (calreticulin)
- IFIH1 (interferon induced with helicase C domain 1)
- CSDE1 (cold shock domain containing E1)
- RERE (arginine-glutamic acid dipeptide repeats)
- CEP70 (centrosomal protein 70)
- ROBO2 (roundabout guidance receptor 2)
- YWHAE (tyrosine 3-monooxygenase/tryptophan 5-monooxygenase activation protein epsilon)
- SRRM1 (serine and arginine repetitive matrix 1)
- BIRC2 (baculoviral IAP repeat containing 2)
- CLDN1 (claudin 1)
- RPS17 (ribosomal protein S17)
- ANP32E (acidic nuclear phosphoprotein 32 family member E)
- DSPP (dentin sialophosphoprotein)
- SYNCRIP (synaptotagmin binding cytoplasmic RNA interacting protein)
- FKBP4 (FKBP prolyl isomerase 4)
- HSPE1 (heat shock protein family E (Hsp10) member 1)
- TPX2 (TPX2 microtubule nucleation factor)
- RPL27 (ribosomal protein L27)
- PRDX1 (peroxiredoxin 1)
- MYH9 (myosin heavy chain 9)
- NR2F1 (nuclear receptor subfamily 2 group F member 1)
- THRAP3 (thyroid hormone receptor associated protein 3)
- ANKRD36 (ankyrin repeat domain 36)
- EIF4B (eukaryotic translation initiation factor 4B)
- DYNC1H1 (dynein cytoplasmic 1 heavy chain 1)
- SNCA (synuclein alpha)
- SPTBN1 (spectrin beta, non-erythrocytic 1)
- ARL6IP1 (ARL6 interacting reticulophagy regulator 1)
- LMO7 (LIM domain 7)
- ILF3 (interleukin enhancer binding factor 3)
- ALDH1A1 (aldehyde dehydrogenase 1 family member A1)
- PPP1R15A (protein phosphatase 1 regulatory subunit 15A)
- NOLC1 (nucleolar and coiled-body phosphoprotein 1)
- EEF1A1 (eukaryotic translation elongation factor 1 alpha 1)
- MSH6 (mutS homolog 6)
- HIVEP2 (HIVEP zinc finger 2)
- STMN1 (stathmin 1)
- NCKAP1 (NCK associated protein 1)
- NARS1 (asparaginyl-tRNA synthetase 1)
- KRT18 (keratin 18)
- DCBLD2 (discoidin, CUB and LCCL domain containing 2)
- TPR (translocated promoter region, nuclear basket protein)
- RPL37A (ribosomal protein L37a)
- XRCC6 (X-ray repair cross complementing 6)
- RIMKLB (ribosomal modification protein rimK like family member B)
- CNBP (CCHC-type zinc finger nucleic acid binding protein)

Decreased expression (100):
VIM, SEMA3A, TMSB10, RPL35A, PHLDA1, GAPDH, RAB7A, PABPC1, ZBTB20, ATP5F1B, POLR2A, EGR1, PCBP2, LOC112694756, GNAS, KPNB1, POTEF, MMP12, TAS2R14, BIRC3, TXNRD1, ZNF207, JMJD1C, RPLP0, RHOA,
SLC7A11, TSC22D2, SLC2A3, FTH1, KLHL24, RPLP1, RPS6, MGAT4C, CCND1, CPOX, PDIA3, FXR1, SLC38A1, ZSWIM6, SEMA3C, VDAC1, NFAT5, RPS19, TBK1, EXOC6B, EIF1, ZNF638, EIF4A2, ATP11A, RTN3,
P4HB, BCAS3, FBXO11, RPS20, S100A6, ARL15, RB1CC1, HSPD1, GSK3B, TEAD1, ARID4B, IGF2BP3, HMGA2, FBXL17, ASH1L, GNB1, MON2, COG5, ARF1, CCN2, RTN4, UBC, EPHA5, MATR3, LUC7L3,
PPP2CA, STARD4, BAZ2A, NCOA1, IL6ST, MAP3K2, UBE2D3, LDHB, RPL39, RAB3GAP1, ARPC5, ERLEC1, BDP1, FTL, HMGA1, UBE2B, CCT4, PEG10, TMEM123, WWOX, SEC62, LMAN1, GLG1, TAF1D, NAP1L4
